# ABCB11

Organism: Homo sapiens
Source: Harmonizome dataset LINCS L1000 CMAP CRISPR Knockout Consensus Signatures
Set type: gene perturbation
Association: gene-gene associations by differential expression of gene A following perturbation of gene B
Measurement: gene expression by L1000 assay

ATP-binding cassette, sub-family B (MDR/TAP), member 11. The membrane-associated protein encoded by this gene is a member of the superfamily of ATP-binding cassette (ABC) transporters. ABC proteins transport various molecules across extra- and intra-cellular membranes. ABC genes are divided into seven distinct subfamilies (ABC1, MDR/TAP, MRP, ALD, OABP, GCN20, White). This protein is a member of the MDR/TAP subfamily. Members of the MDR/TAP subfamily are involved in multidrug resistance. The protein encoded by this gene is the major canalicular bile salt export pump in man. Mutations in this gene cause a form of progressive familial intrahepatic cholestases which are a group of inherited disorders with severe cholestatic liver disease from early infancy. [provided by RefSeq, Jul 2008] (NCBI Entrez Gene Database, 8647)

Increased expression (250):
WDR7, HERPUD1, CXCL8, SERPINB5, IRS2, S100A7, KLK10, NEBL, ADD3, FABP7, BHLHE41, RARRES1, TCTA, EIF5, LXN, KRT14, CXADR, ZNF652, PADI2, COG7, DSG3, TCN1, CHAC1, IKBKE, TNFAIP3,
NRCAM, SLPI, MAP7, ZNF91, LCN2, KHDRBS3, LTF, IRF6, FCGBP, S100P, HMGCS2, PI3, TNFSF10, KRT6A, GABRP, CST1, SFRP4, CLDN8, NUDT9, NPIPB3, CSTA, HBEGF, ALCAM, TXNL1, GPM6B,
SELE, RGCC, KLHL24, LAMP3, KLK6, HSPA1A, PODXL, CXCL1, H2BC5, BAMBI, KLF2, POU2AF1, MUC2, RNF128, GATA6, ESRP1, RAPGEF5, HSPA5, CST7, KLF4, SCD5, COBL, ABLIM1, SPRR3, CEMIP,
HSPA2, ETFB, GUSBP3, ZFP36, SLC39A8, GASK1B, PITX3, RGS5, ALDH1A1, SLC2A3, PMP2, CXCL5, KLF9, ZNF430, ASPA, LIPG, EGR1, HACD1, SOX10, KDSR, DSP, FABP5, CRYAB, ANXA1, CRABP1,
CLDN7, ZNF264, CX3CR1, CYTIP, NARS1, OLFML2A, HSPD1, OSBPL1A, CALB1, AKT3, MBD2, BBOX1, TMEM47, DAXX, RGS1, MMP12, ATP8B1, RGS4, CRK, CDH17, CHI3L2, KLF6, COX4I1, MPO, NT5E,
ZNF318, AMACR, ZNF721, OPHN1, PTHLH, TSPO, CDH1, TRIM29, CEACAM5, LCK, IKZF1, MEX3C, PMAIP1, ZNF665, CERS6, KLK11, GJA1, BMP7, PRKCQ, DDB2, KRT15, NOLC1, RBM34, PEBP1, IER5,
AGPS, EHF, IL17RA, BTG2, OXA1L, PDE4B, TFF1, RXYLT1, IL20RA, METRN, SERPINB3, MARCKS, MAGEH1, SOSTDC1, CHPT1, ETHE1, ZKSCAN1, NOX1, RSL1D1, GALNT1, THBS2, KRT13, ISG20, MZB1, TXNL4A,
PRSS21, QRSL1, CLCA4, RNF125, CERT1, SOX9, ABCG2, PRTN3, GPX2, NMRK1, NSA2, FYB1, S100A14, MVP, CORO1A, RELB, PPP1R15A, ADAM10, VPS4B, MID1IP1, ZNF271P, DOK5, PTGER4, JCHAIN, SCGB2A1,
SGK1, LUM, LY6D, SNRPD1, SDF2L1, ABCA8, EIF6, KLK8, FAIM, APOLD1, ARHGEF3, SIK1, TSPAN3, FAR2, HIRA, ALDH5A1, SMARCD2, DDX11, MUC4, HEY1, CD69, OPTN, MAFF, DSC2, ATF3,
ELF5, BAX, SERPINA3, DIPK1A, AQP8, GPRC5B, FERMT1, CCDC81, PTK2B, SSR3, TRMT2B, COX5A, SERPINB4, SIRPA, CHGB, SLC7A7, SERPINB2, MMP1, DNAJC7, CH25H, MRPS33, CLEC2B, BAALC, TRIM22, ABHD17B

Decreased expression (249):
SPRED2, IGFBP5, SSBP2, TGFBI, GPX3, GSTM3, CXCL14, S100A4, TXLNA, BST2, ARG2, KANK2, CADM1, PDGFC, VTCN1, LY6E, ANPEP, XPO7, SDC2, SELENOP, SERPING1, TNS1, CD9, PPP1R1A, MT1E,
HOXC10, ABCB6, UCP2, COL4A5, NPTX2, TNC, FGFR1, MMP2, TBC1D9, FBP1, NXN, TM7SF2, RERE, P4HB, GLS, LAMP5, SMYD3, TGFB1, CD320, G0S2, CHIC2, ALB, TYROBP, SPP1, THBS4,
CP, NIBAN1, ACSL4, KAT2B, PPM1B, AXL, PRDX2, PPP1R3C, AKR7A2, RXRA, GNA11, LDOC1, MAOA, KIAA0232, BMI1, LGALS1, NOTCH2, CIT, MDK, AGR2, FBN2, AGRN, HOXC6, ALDH4A1, SDC3,
SIRT3, C1QA, MGLL, HAMP, MEIS2, TPSAB1, IFITM2, NINJ2, SLCO4A1, PCP4, S100A11, AKT1, ADIPOR2, NFATC3, CEP15, SUB1, PRKAR2B, FBXO3, OTUD3, TRMT5, NEMP1, CRIP2, UAP1, ELK3, INPP5A,
TNS3, IFI44, ARPP19, LGR4, MYBL1, PKM, IGFBP2, FAM13A, FASN, NPY, PGD, C1QB, DHCR24, MT1G, NPM3, ENO1, TFPI, PLXNB2, RAPSN, CCL2, OLFM1, STK26, GNAO1, CST3, RMND5B,
LPCAT1, NELL1, ADGRL2, ESPL1, FOXF1, UBE2E3, ADCY1, CD40, SLC37A4, SLC7A1, PDE10A, EMP2, ENPP2, CCDC92, PCOLCE, P3H2, ACTN4, CLU, FBLN1, TIMP1, PRKCZ, RTN2, ACACA, UBR4, MRFAP1L1,
SOAT1, NADK, SOCS5, ANGPTL2, APOB, GMPR, IGFBP1, COL6A2, ASPH, MEIS1, CHN1, ACADVL, FNDC3A, TBC1D16, LSS, SPART, OBSL1, IFI44L, DYNLT1, PFN2, CDKN1C, FGFR3, GLUL, CERK, GPNMB,
IGSF3, ZCCHC24, PLA1A, C2CD2, CCNG2, ANXA5, SEPTIN10, GFOD3P, ISG15, DBN1, DES, SMTN, LYPD1, CCND2, SIX1, PIKFYVE, CPE, CILP, GET1, JPT2, AKR1C3, GARS1, MT1F, MT2A, TIMM22,
PER3, ACAT2, KYNU, FSTL1, ITGB3BP, NCAPD3, CNN3, PLD3, IL11RA, PIMREG, COMP, ADAM9, PPP1CA, CAMKK2, ACAD8, FADS1, AKR1C1, CLTC, TSPAN9, PHTF2, ABCC4, INSIG1, CTSC, VKORC1, CCL19,
CBX6, FARP1, DIDO1, HMGN3, SUCO, OGFOD3, RPS4Y1, LPIN2, MFF, PLS3, PDLIM7, IL13RA2, WTAP, PLCB3, CITED2, APOC3, VPS72, DVL1, SLC24A3, CRY1, LRBA, IFI30, SC5D, RBPJ

Link: https://ncbi.nlm.nih.gov/gene/8647
